CC-07-LB64_0.01uM
Homo sapiens, Harmonizome dataset NIBR DRUG-seq U2OS MoA Box Gene Expression Profiles

Dose=0.01uM, 3-hydroxy-8,9,10,11-tetrahydrocyclohepta[c]chromen-6(7H)-one (Novartis, 5415867)

Link: https://pubchem.ncbi.nlm.nih.gov/compound/5415867
Set type: drug perturbation
Association: gene-drug perturbation associations by differential expression of gene following drug perturbation
Measurement: gene expression by RNA-seq

Increased expression (2):
- TIMM8B (translocase of inner mitochondrial membrane 8 homolog B)
- APRT (adenine phosphoribosyltransferase)
